Organism: Homo sapiens
Source: Enrichr library LINCS L1000 Chem Pert
Set type: genes differentially expressed after treatment with a drug or compound
Resource: https://clue.io/

Up-regulated or higher (33):
- DENR (density regulated re-initiation and release factor)
- PPARG (peroxisome proliferator activated receptor gamma)
- CASP6 (caspase 6)
- C1orf35 (chromosome 1 open reading frame 35)
- FMO5 (flavin containing dimethylaniline monoxygenase 5)
- ADGRB3 (adhesion G protein-coupled receptor B3)
- EVA1B (eva-1 homolog B)
- APPBP2 (amyloid beta precursor protein binding protein 2)
- ZNF586 (zinc finger protein 586)
- CALHM2 (calcium homeostasis modulator family member 2)
- HSPH1 (heat shock protein family H (Hsp110) member 1)
- C2orf72 (chromosome 2 open reading frame 72)
- FAM184A (family with sequence similarity 184 member A)
- OXCT1 (3-oxoacid CoA-transferase 1)
- JPT2 (Jupiter microtubule associated homolog 2)
- CACTIN (cactin, spliceosome C complex subunit)
- ERG (ETS transcription factor ERG)
- PKP3 (plakophilin 3)
- CLEC4A (C-type lectin domain family 4 member A)
- PHGDH (phosphoglycerate dehydrogenase)
- IQGAP1 (IQ motif containing GTPase activating protein 1)
- PIK3R3 (phosphoinositide-3-kinase regulatory subunit 3)
- AEN (apoptosis enhancing nuclease)
- ARTN (artemin)
- POLG2 (DNA polymerase gamma 2, accessory subunit)
- ABCA2 (ATP binding cassette subfamily A member 2)
- ARIH1 (ariadne RBR E3 ubiquitin protein ligase 1)
- ARHGAP25 (Rho GTPase activating protein 25)
- CALCOCO1 (calcium binding and coiled-coil domain 1)
- CREB3L1 (cAMP responsive element binding protein 3 like 1)
- CLOCK (clock circadian regulator)
- ACTB (actin beta)
- BEND5 (BEN domain containing 5)

Down-regulated or lower (53):
- ABCD3 (ATP binding cassette subfamily D member 3)
- ADAMTS8 (ADAM metallopeptidase with thrombospondin type 1 motif 8)
- ADGRE3 (adhesion G protein-coupled receptor E3)
- ADRA1A (adrenoceptor alpha 1A)
- AGFG1 (ArfGAP with FG repeats 1)
- APOE (apolipoprotein E)
- ARL1 (ARF like GTPase 1)
- ASGR2 (asialoglycoprotein receptor 2)
- ATP2B2 (ATPase plasma membrane Ca2+ transporting 2)
- ATXN1 (ataxin 1)
- BCL6 (BCL6 transcription repressor)
- C7 (complement C7)
- CAPG (capping actin protein, gelsolin like)
- CAPN2 (calpain 2)
- CASP1 (caspase 1)
- CHMP6 (charged multivesicular body protein 6)
- CHRNA4 (cholinergic receptor nicotinic alpha 4 subunit)
- CNOT4 (CCR4-NOT transcription complex subunit 4)
- CTTN (cortactin)
- DDX31 (DEAD-box helicase 31)
- DPT (dermatopontin)
- ENDOU (endonuclease, poly(U) specific)
- FHL1 (four and a half LIM domains 1)
- FOLH1 (folate hydrolase 1)
- FTCD (formimidoyltransferase cyclodeaminase)
- GABRG2 (gamma-aminobutyric acid type A receptor subunit gamma2)
- GAS7 (growth arrest specific 7)
- GPATCH1 (G-patch domain containing 1)
- GTF2E2 (general transcription factor IIE subunit 2)
- GUCY1A2 (guanylate cyclase 1 soluble subunit alpha 2)
- H2AC4 (H2A clustered histone 4)
- H2AC6 (H2A clustered histone 6)
- HLA-DRA (major histocompatibility complex, class II, DR alpha)
- HPCA (hippocalcin)
- IKBKE (inhibitor of nuclear factor kappa B kinase subunit epsilon)
- IL16 (interleukin 16)
- INAVA (innate immunity activator)
- ITFG2 (integrin alpha FG-GAP repeat containing 2)
- ITGB4 (integrin subunit beta 4)
- KIF18B (kinesin family member 18B)
- MBNL2 (muscleblind like splicing regulator 2)
- NOSIP (nitric oxide synthase interacting protein)
- PRKACA (protein kinase cAMP-activated catalytic subunit alpha)
- PRPF18 (pre-mRNA processing factor 18)
- PSMG1 (proteasome assembly chaperone 1)
- PTPRC (protein tyrosine phosphatase receptor type C)
- RFX5 (regulatory factor X5)
- SMNDC1 (survival motor neuron domain containing 1)
- TBC1D1 (TBC1 domain family member 1)
- TCF12 (transcription factor 12)
- TJP1 (tight junction protein 1)
- TRAM2 (translocation associated membrane protein 2)
- ZSCAN12 (zinc finger and SCAN domain containing 12)

Gene set: CPC019 VCAP 24H-geldanamycin-10.0
